Organism: Homo sapiens
Source: Harmonizome dataset LINCS L1000 CMAP Signatures of Differentially Expressed Genes for Small Molecules
Set type: small molecule perturbation
Association: gene-small molecule associations by differential expression of gene following small molecule perturbation
Measurement: gene expression by L1000 assay

Increased expression (101):
- INSIG1 (insulin induced gene 1)
- MICB (MHC class I polypeptide-related sequence B)
- HES1 (hes family bHLH transcription factor 1)
- TOB1 (transducer of ERBB2, 1)
- DLK1 (delta like non-canonical Notch ligand 1)
- SLC38A1 (solute carrier family 38 member 1)
- LGALS1 (galectin 1)
- IGFBP5 (insulin like growth factor binding protein 5)
- TCF21 (transcription factor 21)
- GABARAPL2 (GABA type A receptor associated protein like 2)
- DUSP1 (dual specificity phosphatase 1)
- FGL2 (fibrinogen like 2)
- SLC26A3 (solute carrier family 26 member 3)
- IFT57 (intraflagellar transport 57)
- CITED2 (Cbp/p300 interacting transactivator with ED-rich tail 2)
- SRGN (serglycin)
- PCK1 (phosphoenolpyruvate carboxykinase 1)
- MMP1 (matrix metallopeptidase 1)
- GLRX (glutaredoxin)
- CALCOCO2 (calcium binding and coiled-coil domain 2)
- PRSS3 (serine protease 3)
- AOX1 (aldehyde oxidase 1)
- 1060P11.3
- SHANK2 (SH3 and multiple ankyrin repeat domains 2)
- MAP1LC3B (microtubule associated protein 1 light chain 3 beta)
- SERPINB9 (serpin family B member 9)
- RHOB (ras homolog family member B)
- KDM5B (lysine demethylase 5B)
- CLIC4 (CLIC family member 4)
- GADD45B (growth arrest and DNA damage inducible beta)
- TUBA1A (tubulin alpha 1a)
- GATA3 (GATA binding protein 3)
- IFNGR1 (interferon gamma receptor 1)
- WIPI1 (WD repeat domain, phosphoinositide interacting 1)
- PRKAR2B (protein kinase cAMP-dependent type II regulatory subunit beta)
- HECA (HECA ribonucleoprotein granule regulator)
- IFI27 (interferon alpha inducible protein 27)
- SGK1 (serum/glucocorticoid regulated kinase 1)
- ATP6V1D (ATPase H+ transporting V1 subunit D)
- PTK2B (protein tyrosine kinase 2 beta)
- CCDC69 (coiled-coil domain containing 69)
- FAM117A (family with sequence similarity 117 member A)
- SLC31A2 (solute carrier family 31 member 2)
- LPIN1 (lipin 1)
- CCNG2 (cyclin G2)
- SEPTIN6 (septin 6)
- PEG10 (paternally expressed 10)
- ACOT7 (acyl-CoA thioesterase 7)
- SYNGR3 (synaptogyrin 3)
- UCHL1 (ubiquitin C-terminal hydrolase L1)
- ALDH1A1 (aldehyde dehydrogenase 1 family member A1)
- ABHD3 (abhydrolase domain containing 3, phospholipase)
- CALM1 (calmodulin 1)
- IFI6 (interferon alpha inducible protein 6)
- ZSCAN18 (zinc finger and SCAN domain containing 18)
- QPCT (glutaminyl-peptide cyclotransferase)
- GNAI2 (G protein subunit alpha i2)
- WFS1 (wolframin ER transmembrane glycoprotein)
- CA2 (carbonic anhydrase 2)
- HSPA2 (heat shock protein family A (Hsp70) member 2)
- CHI3L1 (chitinase 3 like 1)
- TKTL1 (transketolase like 1)
- PCDH9 (protocadherin 9)
- DKK3 (dickkopf Wnt signaling pathway inhibitor 3)
- ITM2A (integral membrane protein 2A)
- RAD9A (RAD9 checkpoint clamp component A)
- FN1 (fibronectin 1)
- FADS1 (fatty acid desaturase 1)
- BASP1 (brain abundant membrane attached signal protein 1)
- MAP7 (microtubule associated protein 7)
- PLA2G15 (phospholipase A2 group XV)
- TCF4 (transcription factor 4)
- TUBB2A (tubulin beta 2A class IIa)
- SPINK2 (serine peptidase inhibitor Kazal type 2)
- ALDOC (aldolase, fructose-bisphosphate C)
- ALDH2 (aldehyde dehydrogenase 2 family member)
- CCND3 (cyclin D3)
- BNIP3L (BCL2 interacting protein 3 like)
- VIM (vimentin)
- EAF2 (ELL associated factor 2)
- SCPEP1 (serine carboxypeptidase 1)
- FHL1 (four and a half LIM domains 1)
- OAT (ornithine aminotransferase)
- ID2 (inhibitor of DNA binding 2)
- NOSIP (nitric oxide synthase interacting protein)
- ABAT (4-aminobutyrate aminotransferase)
- STOM (stomatin)
- RRAGC (Ras related GTP binding C)
- NR2F2 (nuclear receptor subfamily 2 group F member 2)
- AKAP12 (A-kinase anchoring protein 12)
- TBPL1 (TATA-box binding protein like 1)
- FABP4 (fatty acid binding protein 4)
- GSTM3 (glutathione S-transferase mu 3)
- RGS2 (regulator of G protein signaling 2)
- DNAJC6 (DnaJ heat shock protein family (Hsp40) member C6)
- DPYSL2 (dihydropyrimidinase like 2)
- RAB11FIP1 (RAB11 family interacting protein 1)
- PEG3 (paternally expressed 3)
- SGCE (sarcoglycan epsilon)
- CYB5R1 (cytochrome b5 reductase 1)
- CFD (complement factor D)

Decreased expression (83):
A2M, ADORA2B, AKR1C1, AKR1C2, ALDH1A3, ALDH3A2, ASS1, ATF1, ATF5, CCND1, CEMIP, CFI, COL3A1, COMT, CX3CL1, DCN, DENND2D, DKC1, EFS, F12, FKBP10, GPM6B, HEY1, HPGD, ID4,
ITGBL1, JADE2, KCNK1, KEAP1, KHDRBS3, KLK10, KRT14, LAMC1, LPL, LTF, LUM, MAP4K4, MARCKS, MCM5, MCUR1, MDK, MET, MMP7, MYC, NAB1, NR2F6, NRN1, NUP62, OBSL1, PDGFC,
PGLS, PLK1, PLPP3, PRR7, PSMB8, PTGES, PTX3, PUF60, RCN1, S100A2, S100A7, SLC16A3, SLC35F2, SLC39A8, SLC75A1, SLC7A1, SLC7A11, SLPI, SMAGP, SOX4, SPATS2L, SPRY2, STEAP3, STK10, SUV39H1,
TACSTD2, TLCD3A, TRIM29, TSKU, UBE2E3, WEE1, ZFP64, ZIC1

Set: BRD-K69840642_HDAC6 inhibitor ISOX_DV90_6.0_h_10.0_um
